# LRRC75B

Organism: Homo sapiens
Source: Harmonizome dataset CM4AI KOLF21J CRISPRi Gene Perturbation Atlas
Set type: gene perturbation
Association: gene-gene perturbation associations by differential expression of gene A following perturbation of gene B
Measurement: gene expression by RNA-seq

leucine rich repeat containing 75B (NCBI Entrez Gene Database, 388886)

Increased expression (199):
TNFAIP3, INSM1, SDS, ARHGEF15, STYXL2, DCST2, NT5DC4, LBP, MAG, KLK7, HSD3B7, ATP6V1G2, ARG1, SLC10A4, ASAH2, PTGS1, DRC1, KCNIP3, SULT6B1, ADAM18, RGPD4, KLLN, GJA5, TSPO2, SH2D6,
ABCC9, ZDHHC7, FOXA1, PCDHB9, PCDHB6, CD6, SLC26A9, PDYN, CARD18, PRELP, CX3CL1, OR8A1, ZNF560, GAGE12J, NALCN, SFTPB, SHD, UNC45B, SLC23A3, RSPO3, BATF, FOLR2, GFAP, PAX7, OR2J3,
PLXNB3, AIFM3, TRIM42, COXFA4L3, GK3, DNAI7, TMEM271, OTOS, LOC124909439, ALX1, PNLIPRP1, PDF, AJM1, H2BC3, OR56B2, SPATA31H1, CIMIP4, SPEGNB, FAM240A, C17orf113, H4C12, H2AC1, PAPOLB, SPATA22, OR51M1,
CD48, CLEC3A, ARL5C, PCDHA3, ACR, NTRK1, GPR75, UPK3A, NPIPB9, CACNA1S, ABCB11, FAM131C, FMR1NB, IL1R1, SAA2, CFAP45, APOBEC1, DMBX1, ENPP3, HLA-DRB1, DMRTB1, FIBIN, MAB21L3, CALHM3, TNR,
OR56A4, RGS11, RFPL1, IGFBP7, FAM177B, APLNR, IER5L, ALOX5AP, EPX, SCN3A, CHRM1, TTC9B, VWA3A, KISS1, MZB1, RIIAD1, GOLGA8N, CLEC18A, MGP, SEL1L2, CTRB1, ATP10B, PRSS33, GSTA2, GFRAL,
CRYBA4, PHOSPHO1, LY96, PRPH, CD8A, TSKS, MRC1, NMUR1, DNAH2, FGF5, CCDC83, ASCL2, ZC2HC1B, RNASE9, LGALS2, DSPP, LPO, MMP20, IL2RB, FCAR, PPP1R3G, KCNK15, TAS2R13, ANGPTL7, ATP12A,
PPIF, PON3, GLIS1, H4C6, SPOP, SHLD1, STIL, IFI35, P2RY13, ZBTB26, IDH3B, MYO19, NLRP7, PUM2, DNAI2, ZNF782, HFE, CYP2C8, SIRAL1, YAF2, CCDC43, MICOS10, NUTM1, RPS18, HAT1,
LRRC8A, TKFC, TINCR, IRF2BPL, INTS6L, PLEKHG4, JMJD1C, PPCDC, TRIM41, TM9SF1, NKD1, PDZD2, ABCC1, PRPS1, DZIP1, SNF8, SLC4A2, HIF3A, PRXL2B, PDCD4, NCS1, DPF3, SMIM10, H2BC18

Decreased expression (113):
- TMEM40 (transmembrane protein 40)
- SYNPO (synaptopodin)
- MYO18B (myosin XVIIIB)
- NUDT8 (nudix hydrolase 8)
- ELF4 (E74 like ETS transcription factor 4)
- OAS3 (2'-5'-oligoadenylate synthetase 3)
- OLFML1 (olfactomedin like 1)
- RTBDN (retbindin)
- TNFRSF19 (TNF receptor superfamily member 19)
- UPK1B (uroplakin 1B)
- PRR4 (proline rich 4)
- OR56A3 (olfactory receptor family 56 subfamily A member 3)
- ADAM21 (ADAM metallopeptidase domain 21)
- LY6G5C (lymphocyte antigen 6 family member G5C)
- TLR7 (toll like receptor 7)
- ZNF365 (zinc finger protein 365)
- NHLRC1 (NHL repeat containing E3 ubiquitin protein ligase 1)
- CATSPER4 (cation channel sperm associated 4)
- ZCCHC12 (zinc finger CCHC-type containing 12)
- IRX1 (iroquois homeobox 1)
- CCDC170 (coiled-coil domain containing 170)
- LOC124903233 (uncharacterized LOC124903233)
- FNDC7 (fibronectin type III domain containing 7)
- FCRL5 (Fc receptor like 5)
- LRRC55 (leucine rich repeat containing 55)
- CLEC19A (C-type lectin domain containing 19A)
- KCNE4 (potassium voltage-gated channel subfamily E regulatory subunit 4)
- HPCA (hippocalcin)
- ZNF492 (zinc finger protein 492)
- CYSRT1 (cysteine rich tail 1)
- TMEM184A (transmembrane protein 184A)
- SCNN1D (sodium channel epithelial 1 subunit delta)
- LHX6 (LIM homeobox 6)
- DBH (dopamine beta-hydroxylase)
- KLK13 (kallikrein related peptidase 13)
- SEMA7A (semaphorin 7A (JohnMiltonHagen blood group))
- AHSP (alpha hemoglobin stabilizing protein)
- RHOU (ras homolog family member U)
- TMEM269 (transmembrane protein 269)
- EPSTI1 (epithelial stromal interaction 1)
- GRHL1 (grainyhead like transcription factor 1)
- LETM2 (leucine zipper and EF-hand containing transmembrane protein 2)
- ANKLE2 (ankyrin repeat and LEM domain containing 2)
- PPCS (phosphopantothenoylcysteine synthetase)
- GRIA4 (glutamate ionotropic receptor AMPA type subunit 4)
- RPS6KC1 (ribosomal protein S6 kinase C1)
- SPOCK3 (SPARC (osteonectin), cwcv and kazal like domains proteoglycan 3)
- CRYBG2 (crystallin beta-gamma domain containing 2)
- FAM86B1 (family with sequence similarity 86 member B1 (gene/pseudogene))
- FASTKD3 (FASTK mitochondrial RNA regulator 3)
- PTPRJ (protein tyrosine phosphatase receptor type J)
- ZXDB (zinc finger X-linked duplicated B)
- EMC2 (ER membrane protein complex subunit 2)
- ICAM3 (intercellular adhesion molecule 3)
- MAP1S (microtubule associated protein 1S)
- ZNF510 (zinc finger protein 510)
- UBXN11 (UBX domain protein 11)
- PDE4B (phosphodiesterase 4B)
- NUDT11 (nudix hydrolase 11)
- ZNF2 (zinc finger protein 2)
- ZNF277 (zinc finger protein 277)
- MRPL15 (mitochondrial ribosomal protein L15)
- ZC4H2 (zinc finger C4H2-type containing)
- RAB9B (RAB9B, member RAS oncogene family)
- SLC47A2 (solute carrier family 47 member 2)
- SULT1C4 (sulfotransferase family 1C member 4)
- DNAJB7 (DnaJ heat shock protein family (Hsp40) member B7)
- HAPLN1 (hyaluronan and proteoglycan link protein 1)
- FRY (FRY microtubule binding protein)
- CHMP4C (charged multivesicular body protein 4C)
- SLC60A1 (solute carrier family 60 member 1)
- GLCCI1 (glucocorticoid induced 1)
- FRMPD2 (FERM and PDZ domain containing 2)
- B3GALT4 (beta-1,3-galactosyltransferase 4)
- S1PR5 (sphingosine-1-phosphate receptor 5)
- SIAE (sialic acid acetylesterase)
- GLIPR1L1 (GLIPR1 like 1)
- ACSS3 (acyl-CoA synthetase short chain family member 3)
- RBM11 (RNA binding motif protein 11)
- DUS4L (dihydrouridine synthase 4 like)
- NTRK3 (neurotrophic receptor tyrosine kinase 3)
- RGS22 (regulator of G protein signaling 22)
- GABRR1 (gamma-aminobutyric acid type A receptor subunit rho1)
- BBS5 (Bardet-Biedl syndrome 5)
- CHRNA4 (cholinergic receptor nicotinic alpha 4 subunit)
- SLC22A4 (solute carrier family 22 member 4)
- ANAPC13 (anaphase promoting complex subunit 13)
- CENATAC (centrosomal AT-AC splicing factor)
- TEX261 (testis expressed 261)
- COL18A1 (collagen type XVIII alpha 1 chain)
- CCDC28A (coiled-coil domain containing 28A)
- HINFP (histone H4 transcription factor)
- ANKHD1 (ankyrin repeat and KH domain containing 1)
- TPRA1 (transmembrane protein adipocyte associated 1)
- CYP4V2 (cytochrome P450 family 4 subfamily V member 2)
- QPCTL (glutaminyl-peptide cyclotransferase like)
- ALPK3 (alpha kinase 3)
- PPP1R12B (protein phosphatase 1 regulatory subunit 12B)
- NT5C2 (5'-nucleotidase, cytosolic II)
- SMIM13 (small integral membrane protein 13)
- SCRN3 (secernin 3)
- PABIR1 (PP2A Aalpha (PPP2R1A) and B55A (PPP2R2A) interacting phosphatase regulator 1)
- DIABLO (diablo IAP-binding mitochondrial protein)
- E2F4 (E2F transcription factor 4)
- MAGEL2 (MAGE family member L2)
- C3orf49 (chromosome 3 open reading frame 49)
- PAH (phenylalanine hydroxylase)
- EHMT2 (euchromatic histone lysine methyltransferase 2)
- TMEM232 (transmembrane protein 232)
- GATM (glycine amidinotransferase)
- CRACR2A (calcium release activated channel regulator 2A)
- TESMIN (testis expressed metallothionein like protein)
- VPS13A (vacuolar protein sorting 13 homolog A)
